Organism: Homo sapiens
Source: Enrichr library HDSigDB Human 2021
Set type: gene signatures collected for Huntington's disease research
Resource: https://www.hdinhd.org/

Genes (1733):
TRIM49D1, AAGAB, FGF7, ASAP2, RBM33, SDC2, GPT, COX6C, SLC30A7, PTPN1, CRACD, IFT70A, DPYSL2, SCP2, HSPA2, TRIB1, MIR124-1HG, ECHDC3, AK1, SRSF5, GLS, SENP5, ISCA1, PVALB, ATL2,
CLPX, RBPJL, STX2, TMEM200A, FAM120B, ACAP2, ABCC1, SRP54, SREK1, ACADVL, AFF2, ATP13A4, UGDH, SLC6A17, NPHP3, EHBP1, RYK, AKAP8, TMED10, MYORG, H2AC12, ROR1, MOGS, YAP1, DNAJC27,
KIF13A, PHTF2, PKP3, SLC71A1, MSLN, NDUFB1, CALML4, MDC1, UBXN10, PPWD1, PBX3, OTOA, NNT, CMTM4, ENSA, FRMD3, EZR, RALY, USP53, IDH3A, HMGB2, DNAJB1, ZMPSTE24, ZMYND10, ZWINT,
NSMF, CRYZ, UBE2C, TAGAP, CORIN, IMPACT, TRADD, TRHR, TBC1D9, SHFL, SLC25A35, GALNT1, AASS, CYP2D7, CHN1, SHTN1, ACAA2, UNC13B, FBXL22, GOLIM4, IDH2, MAPDA, FAM81B, MIF, MSS51,
MALT1, ADGRE5, SRRM2, DNAJC18, NR4A1, SLC35E2A, MAP2K4, CSTL1, MYOM2, NDUFS3, PCBP4, SLC5A11, SPART, FAM107B, MTHFS, POMGNT2, FMNL3, CASD1, TMEM248, WASHC3, GBA2, NRSN2, BATF3, CLNS1A, HSP90B1,
LY96, GPRASP1, EZH2, SEC24D, OR4E1, COX5A, INPPL1, NDUFA5, DRC11, IL1RAP, SH3BP1, NKRF, TULP3, SOS1, REPIN1, TRIM43, THRB, TGOLN2, RNF43, CCDC80, PCED1A, TRIM43B, CTTNBP2, NDUFB6, SNAP25,
TCAF1, VAMP2, DNAJC15, GDPD2, CRLF1, ZNF665, MTRES1, CHRNA7, EMSY, GCNT2, DUSP10, SLC35G1, OCRL, FCN2, THBD, KANTR, CSNK1G1, NDUFAF4, GALNT7, RPL37, RBM43, TMEM151B, SLC30A9, SYNM, SNX27,
TTC3, PCDHGB5, SIRPG, ENDOD1, RASD2, SLA, S100PBP, L3HYPDH, FZD4, GRAMD1A, TAFA1, QKI, MYH7B, KLF15, ZNF107, ZNF880, KTN1, ILKAP, CCNB1IP1, ANKRD26, SELPLG, NUTF2, DNAI1, B4GALT6, CLASRP,
NRGN, MAT2B, ATG16L2, ANGPTL1, PPP1R36, ATP11A, NRSN1, SRGAP2, GABRA2, NAALADL2, COX6A1, CREM, SLC12A3, KCNAB3, AKAP17A, CCNL2, KCNC2, STX1A, RTL8B, GRIN2D, LHX9, TFDP1, SLC35G2, SPAG5, GREB1,
ZNF729, CHST10, CRNKL1, IFRD2, ZDHHC20, BCL2L1, CA12, AGMO, SGSH, NDUFB5, EIF4A1, SAMD1, UTRN, GGA3, F2RL3, TJAP1, CSTF2, PLA2G6, RUFY2, TRIM77, NDUFA6, SLITRK3, MLX, ZNF493, LMX1A,
SEPTIN11, SLC2A14, DCP1B, SPPL2A, PGAM1, NACA, ACAT2, YTHDF3, LAPTM4A, FBXO4, RYR2, PPM1B, FHIT, PCYT1B, SERTM2, ACTN3, ADAMTS16, TFAP2B, CCDC81, B3GNT2, PLA2G4E, PPM1J, DYSF, RREB1, CDC42BPA,
MRPL21, CBL, TAX1BP1, KCNMA1, PTPRA, RNF19A, CHRFAM7A, TAFA5, TMEM123, FAHD2A, KIAA1217, MMUT, ALAS1, SH3BGRL, GALR2, CACYBP, COL6A3, TIMM44, DMRTB1, H4C16, PDGFRL, GOLGA7B, CHL1, ZFYVE16, RSPH4A,
SLC2A1, CCDC136, RPRD1A, NACAD, COL2A1, YY1AP1, H2BC5, CCDC93, NDUFB8, MMP15, GABRA3, PHEX, ATP5MK, ARHGAP32, IDH3B, ANTXR1, NBEA, CREBL2, PPTC7, SEC31B, COX7A2, FAM81A, ASAH2, CDH13, MICB,
FHIP1A, MARCHF11, TADA1, PODXL2, KIF21A, CCDC126, REPS2, SLC2A3, GUK1, ST3GAL4, ZNF23, CPD, LBH, RAB3GAP2, SLIT3, SSR1, TIAL1, BLOC1S2, CDC7, LOXL2, TGM3, MEAF6, ZFP62, GPATCH8, CSRNP1,
LIME1, CADPS, SLC38A2, ZFC3H1, GINS4, GP1BB, CALR, TTLL9, BRAF, GEM, TRAPPC8, NAT1, RLIM, RYR3, NDUFB2, ZNF346, DUS2, PALLD, SLC8A3, RFX1, BEND6, KATNAL1, DPH7, MRPS21, FNBP1L,
EPOP, LSMEM1, GPATCH2, CTRL, TPT1P8, MIR670HG, TLK2, TPGS2, GSPT2, PHF6, CD9, ARHGAP35, ARPP19, ASAH1, MFAP2, CA2, ZNF605, H4C15, ADGRE2, SORL1, RIF1, TBK1, HDDC2, SMIM26, MRPS35,
HSPH1, WWTR1, MKX, RIMKLA, ADARB1, RPL26L1, NDEL1, CARD10, MIGA1, FLVCR1, PRP4K, SELENBP1, MAGI3, NEIL1, TPM4, CGNL1, BLOC1S6, GDAP1, DAAM2, MTFR1, STXBP2, ROCK2, CFAP43, IL7R, ISOC1,
H4C4, ZCCHC24, SLC4A7, ERBIN, TFDP3, HBB, DUSP11, CDR2L, AARD, SLC6A6, ITGA2, CYCS, EOMES, ELAVL1, TWF1, SLC5A3, KLF4, USP32, ZNF91, HPCA, TGIF2, MNS1, RASSF8, SLPI, XK,
NDNF, PDLIM4, WDFY1, SMARCA2, FKTN, NFE2L2, MFAP3L, ITGB8, COX6B1, RRP1B, ITPR1, PER3, TSR2, MRAP2, ACAD9, LYPLA1, IAH1, SCG5, ANKRD34B, CHI3L1, EIF4E2, MAT2A, MIPOL1, EVA1A, ATP5F1C,
SH3BGRL2, PDHB, ASIC1, PHACTR3, UCP2, RIMBP2, CANX, TLNRD1, MDFI, TAF1B, BARX2, DOT1L, SIK1, PFKFB2, FNTA, CXCL12, TSEN54, MXD4, PLAA, HBA2, IFT46, TOMM7, HECTD2, HBEGF, ZNRD2,
DACT2, DKK3, CDKL3, MLLT11, ADAM17, PTGFRN, TRPM8, DCLK3, ATP11C, IRAG2, RSPH1, FMO1, SATB2, ZBTB44, GRM8, SAXO4, ELMOD2, RBM4, MAST2, MR1, ATP5PO, PRICKLE1, CYP3A43, PUS7, ZNF260,
AFDN, KDM7A, ACVR2A, NME1-NME2, CIT, ADCK1, UOX, PPP2R3C, PTGIS, ELAVL4, MAFG, ZNF445, PLEKHF1, MAGT1, USP3, SGTB, JAK2, WDR37, KCNV2, COX6B2, TOM1, CLTC, BCAN, LCA5, ZSWIM1,
ESPN, PPARGC1A, PHKA1, SLC2A4, HPF1, CEP290, NACC2, OBSL1, PDS5A, HDLBP, PATJ, SYBU, TCEAL9, GPAT2, SCN7A, NEO1, DZIP1, SSH1, CYP1B1, SLC25A36, MGAT5B, CORO6, CRB2, AMY2A, NRIP3,
RNF111, DNAJC7, PRMT1, COL3A1, RABEP1, TENT4A, CFAP54, H2AC4, ARIH1, GPLD1, ZDHHC2, CCN3, TAMALIN, CWC22, ZCCHC12, ZNF664, PHF8, DPYSL3, LEKR1, ALAS2, CTPS1, PKN1, RPL36, NRN1, CD47,
CLASP1, UQCRHL, STX16, MLIP, TP53INP1, DMPK, FMN1, ALKBH5, RDH13, SLC45A4, H4C3, RDH11, GXYLT1, ADARB2, MOSMO, HOMER1, ZNF629, IFT70B, FGFR4, JAG2, TCP11L1, PRMT9, NSG2, ABCA9, IL34,
PITPNM2, VIPR1, SNPH, AGGF1, RAPGEFL1, PNPO, MEG8, COX8A, SAMM50, MAP3K21, PTPRD, ADORA2B, NFKBIA, UCN2, BBS5, PPP1R3G, AP4S1, ATP6V1A, RHOU, AHSA2P, CRAT, SEC23A, ZNRF1, LRRC49, RHOQ,
GPATCH11, NCOA4, TRPC6, CLSTN3, ATXN7, ZNF106, DHCR7, PAK3, RPS23, ATP6V1G1, MYOF, GDPD3, KLHL27, GRIN3A, AKR1C1, KIAA0408, PLEKHA8, TNPO1, XPO6, USP6, PPP2R3A, CHRM1, IL15, SMIM19, L3MBTL3,
CCDC184, EMX1, ALDH5A1, VPS13B, RARB, TRIM49B, KMT5C, ALAD, ABHD1, RNPC3, SERPINB8, CHCHD1, TRMT10A, BMP8A, TSC22D3, PMAIP1, NEFH, IGDCC3, MYCBP2, CTNNA1, NADK, CEP162, NRXN3, RNF227, DGKQ,
TBC1D2B, NPFF, DOCK1, EED, ADAM10, DIP2C, FXYD3, LRIG3, RAP2B, GAD2, TDP2, RPL21, SMYD2, TEKT4, RBM4B, PYROXD2, CRIP1, CHIC1, ATP5MJ, SLC22A23, NEK7, RPLP2, POLE4, ITPR2, USO1,
FUBP1, NAA50, CLUH, SLC25A33, ACTE1P, PPFIBP1, ARL4A, CXCR4, RPL23A, GRK4, SNRNP70, MACROD1, PRKAR2A, USP48, EBNA1BP2, OXSR1, NPL, NEK9, RPA3, FOSL2, FYCO1, NSMCE3, SYNE4, DUSP3, PAM,
AQP6, LATS1, HTR1D, HBQ1, CHRNA2, NAP1L5, DCUN1D1, ZNF347, MANSC1, UBA5, SYCP1, RPL17, MIR22HG, TRPC4, AZIN1, SNX13, LOX, HBD, ZCCHC7, PPP2R1B, GLUD2, RAB31, PMEPA1, TTLL7, SLC44A2,
CSMD1, COCH, RNF151, NXPE3, IFRD1, MED12L, SRPRA, PLOD3, FBH1, N4BP2L1, SRRM1, PLEKHM2, CLK4, FRRS1, PDF, SEPTIN9, RIOK3, ACP6, CLK3, SLC4A10, LRP4, NPC1, UBA52, GPR50, MICOS10,
ATG4C, ITGAV, NDUFA1, SEC62, DHX34, MBLAC2, CCBE1, TTL, GCNT1, RPL36AL, SDHB, MGST3, DOCK4, HPS3, RTL8C, SEMA4G, MBOAT2, TMEM218, CHD5, PTCHD1, NAT8B, BTBD19, GZF1, RC3H2, WASHC2A,
DOCK2, CDC42EP2, GON4L, MFAP1, CCDC82, SLAIN2, MIGA2, CDKL1, PEPD, DUSP2, VWA3A, AP2B1, RBM12B, HSP90AA1, DYNLT2B, PARP16, PCNX4, GAS6, NMUR1, DDX41, ABHD14B, IL18, RPL36A, PNMA8C, FNDC3B,
XPR1, THOC7, XPO4, NPAS3, TNC, FLYWCH2, SYT15B, OGT, ATP10D, FERMT3, KIF5C, HYAL3, DUSP4, COL14A1, MICOS13, GRIA3, KCNJ10, WDR76, TRIM51, GRAMD1C, COL11A2, CTXND1, LGI1, IFTAP, HNRNPU,
SCD, RMND1, COQ8B, RBM14, DHRS4, TRMT9B, ZNF383, RASSF4, SLC25A37, UQCRH, SIRPA, RNASET2, CCNL1, BMP6, ZNF160, MAPK8, MSANTD2, LRRC71, CATSPERG, H4C13, TFPI, KIT, SYT15, BMP8B, GJB6,
EMP1, GGA2, TRIP12, RAVER2, HNRNPA2B1, CTNNAL1, KIRREL2, AMY1A, MRTO4, DDX50, ZIC3, ACAT1, TRIM37, FOXS1, PABPN1, SPACA9, CASC3, PTEN, KPNB1, PTPN9, TRIM67, CFAP58, EXT2, SMAD6, TFAP2A,
PGBD1, MMP2, RPS11, NPTX2, TRIM64B, UCHL5, ACHE, ANXA4, SGK1, PDK4, TARS3, FAM163A, UQCC2, TTC14, PRDX2, MID1, MASP1, UBE2Q2, MTRR, GNAI2, NPRL3, LANCL3, CCNJ, UQCRQ, STK17B,
ARRDC2, TBC1D4, TRIP11, PKNOX2, MED1, COX4I2, SPCS3, MAPK6, CHRM2, WWP1, TMEM119, SLIRP, HSPB8, PTP4A1, CCL25, SAMD4B, SYNJ2BP, LIX1, SLC25A23, PLEKHA6, CHCHD5, SCN3A, HSPA5, SHANK1, LIPA,
SRPK1, PLEKHA5, GUCY1B1, PLXNC1, COX7A2P2, TLE1, VCL, ZFYVE19, TBPL1, RBM15, DNMBP, GRHL1, GSS, RAB28, APBB1, ADRB2, IGIP, ARPP21, PLCD3, UCP1, ASRGL1, COX7C, SMAD3, TONSL, ARL6IP5,
IRX3, SEC61A2, GLDC, TUBGCP5, P4HA1, MCF2L, TJP3, GNL3, LRRFIP1, FAH, ITGB6, PXDN, ME3, ZFYVE26, SRXN1, LIMA1, CHCHD2P9, PGBD2, SERPINA1, ZNF710, SIK2, LAT2, ALDH1A3, RPGRIP1L, FZD10,
MYL6, LYPLAL1, TIMM9, KCNMB2, IFT88, PTPN5, TINCR, CHCHD10, CCNT2, TPT1, HARS1, HSP90AB3P, ARL6IP4, USP54, GALR1, PLXNA4, MFSD2B, SHC4, SYT17, GABRB1, CNTN4, RPL19, SPOPL, ITGA8, LY6K,
MYBPC1, ALDH3B2, FOXO1, PI16, GPR162, FAM227B, SACS, TTK, VGLL3, ADAM12, RET, EPHA10, TRIM51G, CFAP61, TMEM108, CCDC6, MIAT, WARS2, SEMA3E, APOC1, DENND3, EGFL8, ABAT, COLEC12, PLEKHA8P1,
PRPS1, RWDD3, H4C9, TIMM8B, SNX24, SCRG1, GFOD1, SLC25A45, CWC25, CNTN1, ASCC2, SLC4A8, PTPRK, TEAD1, SOWAHB, VLDLR, NSFL1C, DLC1, LDHD, ANXA1, PRKACA, VWA8, TRIM34, CMTM7, CD164,
COX4I1, CAMKV, SPA17, MYBBP1A, SLC25A41, SLC24A3, NKTR, PHF20, AXL, MICA, WWC1, GNL3L, ERN1, NR1D2, NR6A1, PPP1R1A, CACNA2D3, MAN2C1, PADI2, LATS2, EPHA5, SPAG8, GFM2, CDC37L1, LAMB1,
HSP90AA4P, MAP4, PDZD8, TRAPPC14, TRAK2, TMEM94, GMCL1, SPOCK3, ARL4D, API5, DHRS7, PARVG, ZNF878, HSP90AB1, ACYP2, RIPK1, THRSP, TCEAL5, PLCB2, COX7B, SLC39A10, NTSR2, MCAM, LTO1, MYCBPAP,
HBA1, HYAL1, INPP4B, PPA2, GSTP1, EVI5, HMCN1, SLC20A1, TMEM200B, TRPM7, LIMK1, ACSL3, STOX2, TCIM, TH, IGFBP3, P2RY14, LENG8, AHCY, IL17RA, TRIM56, HEMK1, MPEG1, SLC25A3, SKOR1,
ASPG, RABIF, FCN1, POLB, TGFBR1, PPIF, PPM1E, ANKRD24, GPR179, TPI1, TINAGL1, DYNLL1, CDH18, PCGF6, KBTBD8, IDS, ABHD6, GPR3, JMJD6, P4HA2, TMEM117, SKAP2, EXD1, AKR1C4, MAP4K5,
VPS13A, SCAMP5, CA7, FAM89B, NME2, KLHL24, LYVE1, SFRP1, SRP14, RGS4, BICD2, FNDC1, ATP5MG, KIF24, SEC24A, FADS2, NUCB1, ARHGAP9, H4C14, RFK, NPAT, MLPH, DAPK2, TMEM127, FGFR3,
CRTAC1, GPR12, PPT1, LRP3, ATP5F1EP2, SLC38A8, MTERF1, COMMD5, H4C11, CCDC28B, VIPR2, PICALM, PNMA8B, SAFB2, MLEC, EIF2D, NUBP2, MED29, PPP1R11, MORC4, TXNL4A, IQSEC3, ITPRID2, RTL8A, VCAN,
AS3MT, MAEL, DHRS4L2, DNAH11, DZIP3, RAB11FIP4, ZNF208, WNT16, NTNG1, ARHGEF28, H4C5, PKNOX1, CDK8, RBM14-RBM4, CYP46A1, MPP4, PDXK, LCT, DPY19L1, PLXDC1, PCDHB4, FNDC4, ZKSCAN1, RAB37, TOGARAM1,
FAM184A, ILDR2, GAD1, UTS2, ACVRL1, NOVA1, NDUFA13, TBC1D1, ATP5MGL, CRYAB, PLEKHG4, SOX6, SORD, TXNDC11, TCEAL3, RPL26, UQCRB, IGSF11, ATP5MC1, ATP5MF, POLR3H, ZCCHC18, APLNR, DIPK2A, PTPRJ,
TMEM184C, TCTN2, HSPB1, ITIH6, CCS, TRIM49, RPAP1, RASL10B, ANXA5, CYP2D6, VEGFA, FTX, GATA2, SPTBN1, NIPAL2, ERRFI1, VDAC1, CAPN2, GNG13, BCKDHB, SNHG20, COPRS, NTNG2, ABHD3, TRPM2,
FBXO22, ANKS1A, TASOR, LRRC24, NEK2, CD300LB, ELOVL5, CLMP, NIN, FAHD2B, HDAC5, PRR14L, CFAP263, SPIN1, CPEB1, CD74, CFAP99, TMC7, OGFOD1, ABRA, PGAM4, ATF7, PLCE1, MOB3B, SPARCL1,
INTS10, MEMO1, SGCB, RAB11FIP5, RNFT1, NR1H2, SLC1A6, PARM1, SEZ6, BCCIP, TIPIN, LRIG2, RBM41, ENTPD3, B9D1, ATP5F1E, NME2P1, ILF3, CNTF, STRBP, EYA4, RUSC1, ERC2, TOB2, VCAM1,
SCOC, TTN, KCNN2, EML5, EIF3J, SYCE1, SORBS1, PCDHGC3, SLC36A1, PFKP, FAM193B, TMOD4, ERMARD, DIO2, TSHZ2, CLEC3B, GLUD1, FAM167A, AMY2B, SLC6A1, CBFB, BSPRY, F13A1, CERS4, CDCP1,
NCBP3, GPC2, ZNF239, BCL6, PEG3, CCL21, NOS1AP, VAV3, DENND2A, B3GALT2, WDR93, SLC66A3, COA4, SLCO1C1, NWD2, MANSC4, P2RY1, CREG1, CEBPD, CKMT1A, TLN2, TXNL1, ACADSB, ERMP1, SLC60A1,
ECHDC2, PCDHA6, STK4, HSP90B2P, VWA5B2, ATR, ALCAM, SLC35E2B, MRPS25, AIFM1, MIA, LRRC39, ADI1, B3GAT1, LRPPRC, COQ5, CKMT1B, MTUS1, EDIL3, UBN2, TMEM87A, H4C2, NDUFAF8, FOXK2, EDN1,
SSBP1, HHATL, METTL26, MPP7, EPS8L2, LPP, ENO2, SLC66A2, MRM1, CCDC33, LAMA5, TAFA3, ENTPD5, AKAP17BP, RBMS2, OGDHL, LIMS1, NUDC, PYROXD1, NDUFB9, AEN, USP15, NAT2, PTPRF, TRO,
CAMK1G, GLRX, COG6, NDUFA8, TEAD2, SLC38A6, NECAB2, PNOC, ERLIN1, EPB41L5, PIKFYVE, DOP1A, DEPDC7, TRPC5, AKAP1, MRS2, HDDC3, MGAT5, U2AF1, SYT10, PAK1, CBR1, OPRK1, SLC25A5, ZNF385A,
MGARP, OSBPL3, NUFIP2, ARAF, ABCB10, COL6A1, CRLF3, TM7SF3, COXFA4, CBX5, ZNF429, SLC35F4, CRELD2, SIRPB1, TMPRSS3, H2AC8, DLK1, ZNF99, YEATS2, INHBA, NDUFAB1, SACK1D, MMAA, SQOR, DLG5,
ADAMTS15, RAB3GAP1, HOATZ, CD28, OSTN, ELK4, WASHC2C, PROB1, MEG3, CFAP46, RFX8, TENT5B, DHRS4L1, PIANP, ISG20L2, SEC63, ATP1B1, KCNJ14, TRIM11, AGBL4, CCND3, NCKAP5, CEP43, SMAD9, RPS17,
RNF150, RAB9B, TMEM144, ADAMTS6, NPAS4, SMC5, MT-ND1, KIF9, MANF, APH1B, MTTP, KIF22, AMY1B, CST3, TRIM39, KLRG2, SLC24A1, ZBTB1, PRPF39, PSMC3IP, ANKRD10, SCN4B, COL11A1, STMN1, MATN4,
AMY1C, NUAK1, LIFR, AKR1C2, GMCL2, SLC35B1, MTX1, THSD1, TRIM64, ZNF600, ECSIT, STAU2, GINS2, RIC8B, KHDRBS2, ITIH3, ADSS1, TRIM49D2, CYP3A5, PKP4, TMEM35B, RAB24, AP3M1, USB1, H4C6,
SH3D19, ANKRD6, AMOTL1, CCDC141, PCDHA8, SMAD2, CTDSPL2, EHBP1L1, IRAK2, TTC17, MERTK, PRKCD, SLC25A25, INTU, RPS27A, LGR5, SLC15A2, VPS28, INTS8, GAS5, PREPL, LSAMP, ABCC12, CPLX1, PHACTR4,
DNAJC19, LTBP4, SH2B2, PCDH7, RSPO2, ATP5ME, SLC25A42, COL9A2, MRPL15, TTPAL, PGK1, FANCM, USP31, PI4KA, NAT8, ACAA1, FAR1, F2R, PDIA3, SFMBT2, IRAG1, HLTF, SFPQ, CAD, ITSN2,
PPIA, DNAJC10, NME3, BDKRB2, HDHD3, RGS11, FBLN7, H4C8, RANBP2, HOPX, CPQ, NFKBIZ, TRAP1, RPL31, SLC39A12, DYNC2I1, BRSK1, AUH, NPRL2, TRIM64C, SOD1, CABP7, VOPP1, SENP2, UBFD1,
PER2, NAA11, RAB42, ITGB1BP1, PNPLA1, SDF2L1, HIF3A, ARHGAP18, HIPK3, RPL11, RANBP9, TMEM176B, STARD9, DMBT1L1, CATSPERE, TRIM49C, CLCN5, H4C1, COX7B2, FOSB, H4C12, ARHGAP4, FOS, DDHD2, TLN1,
LYPD6, HMGN3, RPS24, GCHFR, KIAA0040, FGFR1, DGLUCY, EFCAB14, FRS2, NHLRC1, EIF4EBP3, CHCHD2, RPS25, FCHO2, TMEM132C, KCNK9, ASB4, MPPE1, LRFN5, TMF1, ASB13, CFAP70, OGDH, AKR1C3, STAC2,
NPR2, ZFHX4, S100A6, PDE4A, RAN, NGFR, AFAP1, TFDP2

Gene list: Genes Down-Regulated In Cerebellum Atxn1[82Q]CaLoxM120A Mice Compared To Atxn1[82Q] KI Mice GSE114815
Study: GSE114815
